# CRCGN014_HEPG2_24H:J07

Organism: Homo sapiens
Source: Harmonizome dataset Carcinogenome Chemical Perturbation Carcinogenicity Signatures
Set type: small molecule perturbation
Association: gene-small molecule perturbation associations by differential expression of gene following small molecule perturbation
Measurement: gene expression by L1000 assay

s,s'-1,4-dioxane-2,3-diyl o,o,o',o'-tetraethyl diphosphorodithioate 21.47 um perturbation at 24 h in HEPG2 (Carcinogenome)

Increased expression (17):
- MAP7 (microtubule associated protein 7)
- PPARG (peroxisome proliferator activated receptor gamma)
- NUDT9 (nudix hydrolase 9)
- EGF (epidermal growth factor)
- ANO10 (anoctamin 10)
- ADGRE5 (adhesion G protein-coupled receptor E5)
- CIAO3 (cytosolic iron-sulfur assembly component 3)
- STAP2 (signal transducing adaptor family member 2)
- ABCC5 (ATP binding cassette subfamily C member 5)
- CHEK2 (checkpoint kinase 2)
- LCN2 (lipocalin 2)
- CXCL2 (C-X-C motif chemokine ligand 2)
- GATA2 (GATA binding protein 2)
- POLR2K (RNA polymerase II, I and III subunit K)
- TIAM1 (TIAM Rac1 associated GEF 1)
- MAMLD1 (mastermind like domain containing 1)
- IKBKE (inhibitor of nuclear factor kappa B kinase subunit epsilon)

Decreased expression (15):
- PCNA (proliferating cell nuclear antigen)
- NT5DC2 (5'-nucleotidase domain containing 2)
- ZNF586 (zinc finger protein 586)
- LDHD (lactate dehydrogenase D)
- TSPAN4 (tetraspanin 4)
- CDC20 (cell division cycle 20)
- SLC7A5 (solute carrier family 7 member 5)
- MAPK13 (mitogen-activated protein kinase 13)
- ZMIZ1 (zinc finger MIZ-type containing 1)
- IDH1 (isocitrate dehydrogenase (NADP(+)) 1)
- GTPBP8 (GTP binding protein 8)
- SPAG4 (sperm associated antigen 4)
- HMGCS1 (3-hydroxy-3-methylglutaryl-CoA synthase 1)
- SNX11 (sorting nexin 11)
- TMPRSS3 (transmembrane serine protease 3)
